Organism: Homo sapiens
Source: Harmonizome dataset Tahoe Therapeutics Tahoe 100M Perturbation Atlas
Set type: drug perturbation
Association: gene-drug perturbation associations by differential expression of gene following drug perturbation
Measurement: gene expression by RNA-seq

Increased expression (100):
- IGF2 (insulin like growth factor 2)
- SDC4 (syndecan 4)
- FNDC3B (fibronectin type III domain containing 3B)
- FN1 (fibronectin 1)
- ITGA2 (integrin subunit alpha 2)
- SLC38A2 (solute carrier family 38 member 2)
- FBF1 (Fas binding factor 1)
- TIMP1 (TIMP metallopeptidase inhibitor 1)
- ACSL4 (acyl-CoA synthetase long chain family member 4)
- ITPR2 (inositol 1,4,5-trisphosphate receptor type 2)
- SORL1 (sortilin related receptor 1)
- RALGAPA2 (Ral GTPase activating protein catalytic subunit alpha 2)
- NKD1 (NKD inhibitor of Wnt signaling pathway 1)
- PDGFB (platelet derived growth factor subunit B)
- PTTG1IP (PTTG1 interacting protein)
- ELL2 (elongation factor for RNA polymerase II 2)
- TNS1 (tensin 1)
- SAMD4A (sterile alpha motif domain containing 4A)
- MAML2 (mastermind like transcriptional coactivator 2)
- TBC1D8 (TBC1 domain family member 8)
- SERPINE1 (serpin family E member 1)
- RNF19A (ring finger protein 19A, RBR E3 ubiquitin protein ligase)
- EML4 (EMAP like 4)
- ENO1 (enolase 1)
- ATP1A4 (ATPase Na+/K+ transporting subunit alpha 4)
- APOA2 (apolipoprotein A2)
- MDM2 (MDM2 proto-oncogene)
- SRRM1 (serine and arginine repetitive matrix 1)
- SLC6A14 (solute carrier family 6 member 14)
- MTUS1 (microtubule associated scaffold protein 1)
- LRMDA (leucine rich melanocyte differentiation associated)
- PRAG1 (PEAK1 related, kinase-activating pseudokinase 1)
- VEGFA (vascular endothelial growth factor A)
- UACA (uveal autoantigen with coiled-coil domains and ankyrin repeats)
- EIF3A (eukaryotic translation initiation factor 3 subunit A)
- SRRM2 (serine/arginine repetitive matrix 2)
- EGLN1 (egl-9 family hypoxia inducible factor 1)
- YWHAE (tyrosine 3-monooxygenase/tryptophan 5-monooxygenase activation protein epsilon)
- CCL20 (C-C motif chemokine ligand 20)
- LRRTM4 (leucine rich repeat transmembrane neuronal 4)
- STK17A (serine/threonine kinase 17a)
- HIPK3 (homeodomain interacting protein kinase 3)
- TM4SF1 (transmembrane 4 L six family member 1)
- HLF (HLF transcription factor, PAR bZIP family member)
- GPAM (glycerol-3-phosphate acyltransferase, mitochondrial)
- SOX5 (SRY-box transcription factor 5)
- MBNL2 (muscleblind like splicing regulator 2)
- PEG3 (paternally expressed 3)
- LDHA (lactate dehydrogenase A)
- NEDD9 (neural precursor cell expressed, developmentally down-regulated 9)
- CFB (complement factor B)
- RB1CC1 (RB1 inducible coiled-coil 1)
- POLR2A (RNA polymerase II subunit A)
- ZFP36L1 (ZFP36 like 1 zinc finger CCCH-type)
- OGA (O-GlcNAcase)
- PTPN12 (protein tyrosine phosphatase non-receptor type 12)
- H1-0 (H1.0 linker histone)
- OSMR (oncostatin M receptor)
- NACA (nascent polypeptide associated complex subunit alpha)
- DOCK5 (dedicator of cytokinesis 5)
- RPL4 (ribosomal protein L4)
- PHF21A (PHD finger protein 21A)
- TMEM51 (transmembrane protein 51)
- ROBO1 (roundabout guidance receptor 1)
- HLA-A (major histocompatibility complex, class I, A)
- FUBP1 (far upstream element binding protein 1)
- CRLS1 (cardiolipin synthase 1)
- SLF2 (SMC5/6 complex localization factor 2)
- TOP2A (DNA topoisomerase II alpha)
- MAN1A1 (mannosidase alpha class 1A member 1)
- P4HA1 (prolyl 4-hydroxylase subunit alpha 1)
- ZSWIM5 (zinc finger SWIM-type containing 5)
- PLA2G2A (phospholipase A2 group IIA)
- VPS54 (VPS54 subunit of GARP complex)
- TANC1 (tetratricopeptide repeat, ankyrin repeat and coiled-coil containing 1)
- NDRG1 (N-myc downstream regulated 1)
- ABCA1 (ATP binding cassette subfamily A member 1)
- RNF149 (ring finger protein 149)
- TNRC6A (trinucleotide repeat containing adaptor 6A)
- FTH1 (ferritin heavy chain 1)
- EIF4B (eukaryotic translation initiation factor 4B)
- RPS27A (ribosomal protein S27a)
- AHR (aryl hydrocarbon receptor)
- CLTB (clathrin light chain B)
- AFDN (afadin, adherens junction formation factor)
- UBC (ubiquitin C)
- LARP1 (La ribonucleoprotein 1, translational regulator)
- PHF3 (PHD finger protein 3)
- ARFGEF3 (ARFGEF family member 3)
- AGO2 (argonaute RISC catalytic component 2)
- RASGRF2 (Ras protein specific guanine nucleotide releasing factor 2)
- CENPF (centromere protein F)
- PDE8A (phosphodiesterase 8A)
- RBM6 (RNA binding motif protein 6)
- MATN3 (matrilin 3)
- DSCAM (DS cell adhesion molecule)
- HP1BP3 (heterochromatin protein 1 binding protein 3)
- DENND4A (DENN domain containing 4A)
- GALNT2 (polypeptide N-acetylgalactosaminyltransferase 2)
- AUH (AU RNA binding methylglutaconyl-CoA hydratase)

Decreased expression (100):
ERRFI1, TPT1, GPC6, PLCB1, VCL, RPL11, AKAP12, SERPINA1, SOD2, PDLIM5, HSPD1, PABPC1, PCBP2, INTS6, ASPH, EXT1, RPS2, LOC112694756, ITGB1, HIVEP2, RPS6, HSPA5, RPS24, DNAJC1, IGFBP1,
HPCAL1, RPS8, SVIL, RPLP0, SPTBN1, ZSWIM6, YWHAZ, CLTC, GBE1, SMURF2, DTNA, CANX, ARIH1, RPL35A, RPL9, ICAM1, CSGALNACT2, RIGI, PNRC1, JAK1, STAT1, GMDS, FNDC3A, RPL38, CLIC4,
LRBA, EXOC6B, LIMS1, RNF213, MKLN1, STT3B, HDLBP, ZBTB20, NRIP1, MAGI2, ABTB2, MCU, TLE4, TM9SF3, RPL12, DHRS2, A2M, HSP90AB1, RPL7, CP, DDIT4, HSP90AA1, BMPR2, GPBP1, ANKRD1,
TRIP12, FXR1, GNB1, PTP4A1, KYNU, GPHN, SERTAD2, EIF4G3, EIF4G2, CTNNA1, KIF21A, DLC1, EIF2AK2, SH3GLB1, TIMP2, FAM107B, SMG1, RPLP1, MORF4L2, ZEB1, ASH1L, PAWR, FOXO3, RPLP2, ATF7IP2

Gene set: Regorafenib_HepG2/C3A
Regorafenib perturbation in HepG2/C3A cell line (Tahoe Therapeutics)
